Organism: Mus musculus
Source: BioGRID ORCS
Library: Mouse Tumor Suppressor Gene (TSG) targeted library (Elledge, 2021) (CRISPRn, knockout, Cas9)
Format: Pool, positive and negative selection
Genes scored: 472
Analysis: EdgeR
Hit criterion: Score.3 (FDR) < 0.1
Study: Martin TD (2021), PMID 34529489

Hits (47):
- Atm (ataxia telangiectasia mutated): Log2FC -1.54
- Tnpo1 (transportin 1): Log2FC -1.22
- Bap1 (Brca1 associated protein 1): Log2FC -1.15
- Cul3 (cullin 3): Log2FC -1.08
- Kmt2a (lysine (K)-specific methyltransferase 2A): Log2FC -1.08
- Stk11 (serine/threonine kinase 11): Log2FC -0.974
- Kmt2b (lysine (K)-specific methyltransferase 2B): Log2FC -0.832
- Ctdnep1 (CTD nuclear envelope phosphatase 1): Log2FC -0.807
- Srsf1 (serine and arginine-rich splicing factor 1): Log2FC -0.744
- Vhl (von Hippel-Lindau tumor suppressor): Log2FC -0.686
- Larp7 (La ribonucleoprotein 7, transcriptional regulator): Log2FC -0.614
- Senp8 (SUMO peptidase family member, NEDD8 specific): Log2FC -0.606
- Kmt2d (lysine (K)-specific methyltransferase 2D): Log2FC -0.586
- Ccnq (cyclin Q): Log2FC -0.573
- Stip1 (stress-induced phosphoprotein 1): Log2FC -0.57
- Brca1 (breast cancer 1, early onset): Log2FC -0.546
- Rad21 (RAD21 cohesin complex component): Log2FC -0.536
- Npm1 (nucleophosmin 1): Log2FC -0.522
- Setd2 (SET domain containing 2): Log2FC -0.511
- Sfpq (splicing factor proline/glutamine rich (polypyrimidine tract binding protein associated)): Log2FC -0.48
- Fbxw7 (F-box and WD-40 domain protein 7): Log2FC -0.45
- Iws1 (IWS1, SUPT6 interacting protein): Log2FC -0.445
- Mcm7 (minichromosome maintenance complex component 7): Log2FC -0.437
- Prkra (protein kinase, interferon inducible double stranded RNA dependent activator): Log2FC -0.433
- Ep300 (E1A binding protein p300): Log2FC -0.431
- Arid5b (AT-rich interaction domain 5B): Log2FC -0.43
- Smarcb1 (SWI/SNF related BAF chromatin remodeling complex subunit B1): Log2FC -0.427
- Lemd2 (LEM domain containing 2): Log2FC -0.426
- Cdc27 (cell division cycle 27): Log2FC -0.423
- Gps2 (G protein pathway suppressor 2): Log2FC -0.408
- Taf3 (TATA-box binding protein associated factor 3): Log2FC -0.406
- Dnajc11 (DnaJ heat shock protein family (Hsp40) member C11): Log2FC -0.392
- Luc7l3 (LUC7-like 3 (S. cerevisiae)): Log2FC -0.384
- Cdc50a (cell division cycle 50 P4-ATPase accessory subunit A): Log2FC -0.358
- Vps13a (vacuolar protein sorting 13A): Log2FC -0.343
- Naa25 (N(alpha)-acetyltransferase 25, NatB auxiliary subunit): Log2FC -0.324
- Mcrs1 (microspherule protein 1): Log2FC -0.307
- Taok1 (TAO kinase 1): Log2FC 0.344
- Csde1 (cold shock domain containing E1, RNA binding): Log2FC 0.372
- Upf3b (UPF3 regulator of nonsense transcripts homolog B (yeast)): Log2FC 0.401
- Pik3r1 (phosphoinositide-3-kinase regulatory subunit 1): Log2FC 0.46
- Ajuba (ajuba LIM protein): Log2FC 0.508
- Suz12 (SUZ12 polycomb repressive complex 2 subunit): Log2FC 0.517
- Pawr (pro-apoptotic WT1 regulator): Log2FC 0.528
- Cbfb (core binding factor beta): Log2FC 0.535
- Pten (phosphatase and tensin homolog): Log2FC 0.694
- Cdkn2a (cyclin dependent kinase inhibitor 2A): Log2FC 0.949

Screen: Cell-essential and growth restrictive genes in 185-3 MPNST
Hit genes with a significant positive log2fc are enriched in an in vitro population upon KO.|Hit genes with a significant negative log2fc are depleted in an in vitro population upon KO.
Cells: 185-3 MPNST (Malignant Peripheral Nerve Sheath Tumor (MPNST) cancer cell)
Setup: Timecourse, 10 Doublings
Phenotype: cell proliferation
